# 2Sor Jackson Laboratory 022501 GSE142188 1

Organism: Mus musculus
Source: Enrichr library RNAseq Automatic GEO Signatures Mouse
Set type: genes differentially expressed between conditions of a GEO RNA-seq study

Up-regulated or higher (250):
Gprin2 Ndufb9 Gpr83 Dmrtb1 Gm10643 Sowaha Ttyh3 Nxpe2 Xlr3c Krt73 Tmem126a Scnn1a Kctd17 Adgrb2 Tusc1 Trappc5 Cdk2ap1rt Ccdc124 Lrrc4b Fgf3 Ccn3 Thnsl2 Gm13233 Smdt1 Cox5b
Chmp6 Dlec1 Col25a1 Dgkk Col17a1 Aurkaip1 Rasl10b Tmc8 Lrfn4 Cdh22 Pigyl E130114P18Rik Fbxl16 Cldn3 Rsph3a Tmub1 Enho Rplp1 Veph1 Fbll1 Dmac1 Zfp768 Echdc2 Apoc1 Zpld1
Cox14 Necab3 Cbr1 Efna3 Dynll2 Wif1 Cacng8 Skor2 Kif26a Trh Cbx4 Cox8a TMEM28 Drd4 Gdap1l1 Plet1 Tlx1 Slitrk6 Slc48a1 Lypla2 Atat1 Rbm47 H2-D1 Vwa2 Gm14281
Znrd2 Pcdh20 Pla2g2d BC034090 Phyh Wnt1 Tmed2b Gpsm1 Pigt Marchf4 Unc5a Iglon5 Tox2 Cngb1 Kcnh3 H3f3b Stmn3 Mt1 Frem3 Rbm42 Dusp1 Senp3 1700001O22Rik Pea15a Tmem86a
D8Ertd738e Lrrc61 Pik3c2g Prima1 Hoxa7 Pex10 Fblim1 H2ac25 Npff Asic4 Ubald2 Fibcd1 Cox6a1 Bst1 D1Pas1 Ccdc120 Fzd9 Uqcrq Speer1g Atf6b Sgta Tchh Cadm4 Ndufaf8 Clec11a
Rps4l Mrpl34 Nnat Pnoc Pi16 Fggy Maob Dbn1 Nyap1 G0s2 Scrt1 Hoxb6 C530025M09Rik Ccdc88b Fbxl19 Dnah1 Nr0b1 Gm14403 Gm9755 Dda1 Ogfr Shb Acbd7 Dlgap4 Arf5
Kcnh4 Ring1 Fbxl12 Gadd45b Bbln Kcnq4 Myo18b Saysd1 B9d2 Abcg5 Tepsin Ap2s1 Smim20 Syndig1 Arsb Samd14 Klhl29 Vat1 Nos1 Cps1 B3gat3 Dlgap3 Lingo1 Psph Gpr150
Celf3 Mmel1 Nat8l Plcd3 Sack1g Epn1 Pthlh Gm13034 Lrrn3 Fam216a Gm20604 Ptpru Ddit4 Gpr45 Phyhip Hoxb5 S100a1 Chchd10 Magel2 Slc39a3 Krt90 Mettl26 Id1 Icam4 Grcc10
Aard Nptx1 Shd Sox12 Rps10 Amz1 Gm6451 Elfn1 Map3k10 F8a Ldoc1 Sstr3 Rnls Sack1f Samd11 Srrm3 Syt17 Hs3st1 Ly6h Dynlt1-ps1 Pik3r5 Nucb1 Igsf1 Lgals7 Cdkn1a
Nrgn Slc32a1 Ndufaf3 Map7d1 Mpst Krtcap2 Skor1 Arhgap33 Vmac Dohh Praf2 Bmp8a Fkbp8 Adgrb1 Timm10b Mrpl36 Phox2a Cbfa2t2 Lratd1 Eid2 Frs3 Gm18190 Rab5c Gpr3 Grm4

Down-regulated or lower (250):
Lrp4, Gja5, Pdcd4, Arhgap28, Mia, Prox2, Trpm1, Polr1b, Adcy6, Snx9, Hoxd3, Il18rap, Gm18186, Tmem245, Dqx1, Hoxc11, Slc38a2, Eif4a-ps4, Zic1, Gbp8, RP23-296K6.1, Arhgef2, Stard9, Cbfb, Stard5,
Mbnl1, Zbed6, Rtel1, Nfia, RP24-156K15.2, Rbm25, Cmah, Dlc1, Antxr2, Ripply3, Acat3, Col4a5, Lpar4, Gm10288, Traf3ip3, Slc44a1, Acsm3, Pkd1, Taok1, Pcdh15, Dnhd1, Gm10337, Srek1, Slc39a8, Crlf3,
Mysm1, Magt1, Zbtb20, Gm42715, Dnajc13, Rrp1b, Dcbld2, Lpar1, Slc38a9, Grip1, Ccl2, Gm8203, Obi1, Tbc1d9, Xrcc3, Trp53bp2, Grep1, Evi5, Adam9, Oat, Muc6, Epb41l2, Phldb2, 4930512M02Rik, Hrc,
Ep400, Clec1b, Lgi4, Clock, Kcnmb2, Prss30, Chka, Impact, Polr3g, Gm13199, Slc16a4, Sh3bgrl, Lgr5, Slc20a1, Igf1r, Lrpprc, Flt1, 4921524J17Rik, Itgb1, Scin, Fryl, Btbd18, Usp7, Lmo7, Slc8b1,
Ccdc88a, Macf1, Alpk2, Golga4, Fam135a, Ccsap, Gm10401, Mvp, Ccl25, Prl8a1, Casp8, Degs2, Cbx3-ps6, Frmpd1, Spire1, Ano6, Tafa4, Gm38080, Zic5, Vwf, Ddx47, Pgm3, Zc3h13, Zic4, Zic2,
Gm17205, Six4, Usp48, Ngf, Bglap3, Myef2, Pappa2, Ago3, Utrn, Rock2, Myom2, Hoxd12, 4933427I04Rik, GM28048, Gm10447, Rcor1, Slc39a14, Eno4, Ankrd10, Nktr, Zc3h7a, AI314180, Mroh2a, Ccdc141, Slc23a1,
Cspp1, 9330161L09Rik, Tigd4, Ank2, Aifm1, Fmn1, Gm43850, Rock1, Akap9, Purb, Akap13, Lrig1, Armcx4, Jmjd1c, Baiap2l1, Cercam, Rpl5-ps2, Gm4332, Rbm39, Gm6649, Grin2c, Cnot6l, Capn2, Msc, Tpd52,
Tmem150b, Gm10780, C6, Zc3h11a, Helb, Sacs, Rgs4, Gm7887, Pdia5, Stk10, Gm9521, Lrrc8b, Hpse, Erich1, Herc1, Polh, Gm26992, Gm28439, Zbtb44, Il20rb, Saxo4, RP24-96N12.4, Pde6a, Bltp3b, Hoxb9,
Gm5466, Dse, Ulbp1, Baz2b, Eml5, Dhrs9, Isl1, Casp4, Gan, Lars2, U2af1l4, Dgkh, Lrtm3, Lrrc19, Gm15427, Gm9785, Litaf, Hycc1, Eml1, Esyt1, Sf3b1, Zfp532, Reck, Bod1l, Nlrc3,
Hoxd11, Ptgr3, Pkd2, Acap2, Itgb1bp2, Far1, Atp11c, GM15662, Runx3, Ktn1, Gm43540, Slk, Sh2d4b, Clmn, Six1, Fcho2, Fat1, Lhx2, Rab11b-ps2, Fgd3, Ubash3a, Gxylt1, Eif3a, Cdkl4, Irag1

Study: GSE142188
